# LJP006 SKBR3 24H-GDC-0941-1.11

Organism: Homo sapiens
Source: Enrichr library LINCS L1000 Chem Pert
Set type: genes differentially expressed after treatment with a drug or compound
Resource: https://clue.io/

Up-regulated or higher (98):
CD59, SLC39A6, TXNIP, FAXDC2, TRIM2, LRRFIP1, FOXO3, FXYD3, IDS, MEIS1, SLC2A10, WFDC2, HBP1, SEZ6L2, WDR45, IFI27, XBP1, MVP, RTN2, HERPUD1, CAPN1, CDKN1B, CD55, SCGB2A1, MLPH,
ATP9A, CD9, MXRA5, CEACAM6, AZGP1, ELF3, TSPAN4, CDIPT, HADHA, OBSL1, IFITM2, SH3YL1, DNAJC12, MYO6, KAT6B, HDAC6, GUSBP3, MAGED2, ELAPOR1, ESR1, CADM1, ABCG1, NBR1, RALGDS, SPDEF,
SELENBP1, ZMAT3, VAMP8, RAB17, NPIPB3, ANKRD10, RAP1GAP, SULT1A1, CLU, DEPTOR, GOLGB1, LITAF, LAMP2, MAN2A1, SCGB1D2, SLC6A14, TSC22D1, ERBB3, LGALS8, UBXN4, COBL, MAP7, DRAM1, BHLHE40, LOC100272216,
TBC1D9, PCMTD2, GRB7, BPTF, IFITM1, ORAI3, CAPG, LXN, SLC38A2, CXCL2, MYLIP, TGFBR3, PDCD4, KRT18, ACADVL, ZKSCAN1, KLHDC2, SCNN1A, LGALS1, NUCB2, ATP6AP1, SRGN, ASMTL

Down-regulated or lower (118):
- GLIPR1 (GLI pathogenesis related 1)
- TRIP13 (thyroid hormone receptor interactor 13)
- EZH2 (enhancer of zeste 2 polycomb repressive complex 2 subunit)
- GTSE1 (G2 and S-phase expressed 1)
- KIF15 (kinesin family member 15)
- FABP7 (fatty acid binding protein 7)
- MELK (maternal embryonic leucine zipper kinase)
- DLGAP5 (DLG associated protein 5)
- MYBL1 (MYB proto-oncogene like 1)
- FN1 (fibronectin 1)
- TUBG1 (tubulin gamma 1)
- TUBB3 (tubulin beta 3 class III)
- SPRR1A (small proline rich protein 1A)
- UBE2S (ubiquitin conjugating enzyme E2 S)
- COTL1 (coactosin like F-actin binding protein 1)
- MAL (mal, T cell differentiation protein (MAL blood group))
- CRYAB (crystallin alpha B)
- GINS2 (GINS complex subunit 2)
- ADM (adrenomedullin)
- CORO1A (coronin 1A)
- ANP32E (acidic nuclear phosphoprotein 32 family member E)
- UBE2C (ubiquitin conjugating enzyme E2 C)
- NCAPH (non-SMC condensin I complex subunit H)
- BAG2 (BAG cochaperone 2)
- SERPINB2 (serpin family B member 2)
- MCM10 (minichromosome maintenance 10 replication initiation factor)
- CDCA8 (cell division cycle associated 8)
- KIF18B (kinesin family member 18B)
- SLC4A4 (solute carrier family 4 member 4)
- EBP (EBP cholestenol delta-isomerase)
- CEP55 (centrosomal protein 55)
- GINS1 (GINS complex subunit 1)
- TPX2 (TPX2 microtubule nucleation factor)
- CIT (citron rho-interacting serine/threonine kinase)
- PNP (purine nucleoside phosphorylase)
- SMC4 (structural maintenance of chromosomes 4)
- TIMM10 (translocase of inner mitochondrial membrane 10)
- PBK (PDZ binding kinase)
- LBR (lamin B receptor)
- AURKA (aurora kinase A)
- DCK (deoxycytidine kinase)
- TMEM97 (transmembrane protein 97)
- TYMS (thymidylate synthetase)
- CYP1B1 (cytochrome P450 family 1 subfamily B member 1)
- TACC3 (transforming acidic coiled-coil containing protein 3)
- MAD2L1 (mitotic arrest deficient 2 like 1)
- KRT5 (keratin 5)
- CENPA (centromere protein A)
- CCL2 (C-C motif chemokine ligand 2)
- BIRC5 (baculoviral IAP repeat containing 5)
- PARP2 (poly(ADP-ribose) polymerase 2)
- AKR1B10 (aldo-keto reductase family 1 member B10)
- CCNA2 (cyclin A2)
- VSNL1 (visinin like 1)
- FOXG1 (forkhead box G1)
- CCNE2 (cyclin E2)
- JPT1 (Jupiter microtubule associated homolog 1)
- KIF23 (kinesin family member 23)
- TPM1 (tropomyosin 1)
- FABP5 (fatty acid binding protein 5)
- IL1R2 (interleukin 1 receptor type 2)
- GFUS (GDP-L-fucose synthase)
- YKT6 (YKT6 vesicular SNARE protein)
- NEK2 (NIMA related kinase 2)
- FRZB (frizzled related protein)
- ESPL1 (extra spindle pole bodies like 1, separase)
- TMPO (thymopoietin)
- CDC42 (cell division cycle 42)
- GJA1 (gap junction protein alpha 1)
- GBP1 (guanylate binding protein 1)
- TUBA4A (tubulin alpha 4a)
- DTL (denticleless E3 ubiquitin protein ligase adapter)
- STMN2 (stathmin 2)
- GNAS (GNAS complex locus)
- PFKP (phosphofructokinase, platelet)
- MCM4 (minichromosome maintenance complex component 4)
- RCAN2 (regulator of calcineurin 2)
- HMMR (hyaluronan mediated motility receptor)
- IL1RN (interleukin 1 receptor antagonist)
- KIF20A (kinesin family member 20A)
- SRM (spermidine synthase)
- ZWINT (ZW10 interacting kinetochore protein)
- MKI67 (marker of proliferation Ki-67)
- NPTX2 (neuronal pentraxin 2)
- TUBB2A (tubulin beta 2A class IIa)
- MYBL2 (MYB proto-oncogene like 2)
- LMO3 (LIM domain only 3)
- PLOD2 (procollagen-lysine,2-oxoglutarate 5-dioxygenase 2)
- PEG10 (paternally expressed 10)
- UCHL3 (ubiquitin C-terminal hydrolase L3)
- PTTG1 (PTTG1 regulator of sister chromatid separation, securin)
- CD83 (CD83 molecule)
- NPY (neuropeptide Y)
- SPC25 (SPC25 component of NDC80 kinetochore complex)
- CCNF (cyclin F)
- CD24 (CD24 molecule)
- RRM2 (ribonucleotide reductase regulatory subunit M2)
- UPP1 (uridine phosphorylase 1)
- TGFBI (transforming growth factor beta induced)
- CDCA3 (cell division cycle associated 3)
- PLK1 (polo like kinase 1)
- CDC25A (cell division cycle 25A)
- DBF4 (DBF4-CDC7 kinase regulatory subunit)
- CDK1 (cyclin dependent kinase 1)
- PRC1 (protein regulator of cytokinesis 1)
- MAK16 (MAK16 homolog)
- TUBB4B (tubulin beta 4B class IVb)
- DDX39A (DExD-box helicase 39A)
- EGR2 (early growth response 2)
- CDKN3 (cyclin dependent kinase inhibitor 3)
- BUB1 (BUB1 mitotic checkpoint serine/threonine kinase)
- GAL (galanin and GMAP prepropeptide)
- KPNA2 (karyopherin subunit alpha 2)
- TMEM47 (transmembrane protein 47)
- GABBR2 (gamma-aminobutyric acid type B receptor subunit 2)
- CCNB2 (cyclin B2)
- NCAPG (non-SMC condensin I complex subunit G)
- CDC20 (cell division cycle 20)
